RAB10
Homo sapiens, CM4AI KOLF21J CRISPRi Gene Perturbation Atlas, Harmonizome

Up-regulated genes (297):
CHCT1 KLK7 EFTUD2 JAKMIP2 CYGB CD8A TAGLN KCNE4 PCGF1 MICOS10-NBL1 MBOAT4 CRYBB1 OR10G3 NFILZ ALDOB CALHM3 BYSL PPP1R3D HLA-DOB GTF2H1 ZNF597 CPZ TLR7 NR1I2 P2RX2
NPIPA6 BMP1 EZR SCT SHE PFN1 S100A2 ACSS1 ABRA AKR7L DCST1 SLC5A9 TMEM144 VSIG10L2 CYP3A7 SLA2 TFDP2 CREB3L3 ZNF16 SPRR1B MUSK TICRR MBTPS2 CRYGB FZD8
UPK1B NOL10 SLC2A9 LAPTM4A MRPL51 ACAD10 NKD2 SIX1 ALPK1 NEURL3 APELA MRPL43 SHISA8 MATCAP1 SERPINA11 SMIM38 PDE1C CATSPERZ GPR68 INTS4 CARD18 TRIP6 NUDT13 OPTC CD46
MUC1 POLR3C ANKRA2 SLC7A9 ROPN1L ETV2 ZC3H18 PEAK3 TMC2 ABCA10 CERKL BTBD16 TRIM16 FAM161B AIRIM ASTN2 ELAVL3 CMPK2 FAM153A CATSPER3 BOP1 TMEM86B TSLP DAND5 IL18
HAUS8 OTP CEACAM6 CALM1 SAA4 PRPF38A ALDH1B1 ITGB1BP2 SPATA4 DNAH14 ACTA2 SV2C ZKSCAN5 SMIM17 TSHZ1 RFC1 CAMK2B CSTF2T ERICH6 MYT1 HTR6 TPTE2 PHF21B PNLIPRP2 SPINK1
ZNF181 REEP6 LMX1B POLR2L H4C12 DUSP15 SHC4 SYNRG RPL14 GPNMB FGF7 NAA80 PCDHGB2 SLC26A8 RAC1 NCBP2 UPK3A IQGAP3 KIAA1755 PRG4 LOC107986837 MRPL21 AMIGO1 NLRC3 UFSP1
GBP4 OLFML2A MSX2 TLR5 ZC3H11C TMEM143 EYA4 IGFBP3 SLC15A5 DRD5 TERB1 SLC40A1 POTEI SLC22A9 LRRC63 PRKACB NPIPA9 CCN3 PRSS51 GLRX2 ACTL8 CIITA SEC14L6 TNFSF4 NAAA
NICN1 LYG1 POU4F1 ANPEP SALL3 PKD2L1 SMYD1 NAT1 C2orf66 TAS2R31 TMC7 STARD6 PTPRB LAT TNIP1 CSNK2A3 FGF23 LPO SAYSD1 GABRG1 GNE MMP28 DPH1 C3 ROPN1
SALL4 NUDT18 COPS3 NYAP2 RPL6 CATSPERT VCPIP1 DBNDD1 KCNJ8 FABP12 SORBS3 PANX2 CRY1 A1CF GPR17 CD300A NUPR1 C5orf52 CALHM2 TRIAP1 SEC23B CXCL13 TSKS ZNF688 MAB21L1
IL22RA2 HPCAL1 PHEX SLC22A7 ZIM2 SULT1A2 USP47 GARIN6 CIMIP4 MINAR2 REDIC1 LOC124906010 MKRN3 PRMT2 MMD NXPH3 RPH3AL SH2D7 MED13 RPLP1 CLEC6A C8orf48 ERVW-1 TMEM225B UGT2A1
BRD7 CEBPA VPREB3 ART3 ACP7 SYNGR4 PCDHB12 CACNA1E TTBK1 CYSRT1 C2CD4D CCDC62 POTEF CRYBA4 RUMY1 DNAH2 RHOF KLLN HRH4 CTNNA1 DUSP22 TRMT44 FDX2 NXPE1 EGFLAM
RGS11 GNPTAB MYO16 H2AJ FRK GPX2 ERF KIF3B ANKRD65 MPL CUBN KCNE5 ATP13A4 USP28 NPNT ZNF638 PCDHGB4 AURKAIP1 MIP LGALS7B PLPPR3 RAI2
